Organism: Homo sapiens
Source: Harmonizome dataset Carcinogenome Chemical Perturbation Carcinogenicity Signatures
Set type: small molecule perturbation
Association: gene-small molecule perturbation associations by differential expression of gene following small molecule perturbation
Measurement: gene expression by L1000 assay

Increased expression (36):
- HMOX1 (heme oxygenase 1)
- TXNRD1 (thioredoxin reductase 1)
- UGDH (UDP-glucose 6-dehydrogenase)
- CNRIP1 (cannabinoid receptor interacting protein 1)
- GLRX (glutaredoxin)
- BMP4 (bone morphogenetic protein 4)
- METRN (meteorin, glial cell differentiation regulator)
- GCLM (glutamate-cysteine ligase modifier subunit)
- ABCB6 (ATP binding cassette subfamily B member 6 (LAN blood group))
- ABHD4 (abhydrolase domain containing 4, N-acyl phospholipase B)
- MCOLN1 (mucolipin TRP cation channel 1)
- ST3GAL5 (ST3 beta-galactoside alpha-2,3-sialyltransferase 5)
- SQSTM1 (sequestosome 1)
- POLD4 (DNA polymerase delta 4, accessory subunit)
- DCUN1D4 (defective in cullin neddylation 1 domain containing 4)
- GCLC (glutamate-cysteine ligase catalytic subunit)
- TRIM16 (tripartite motif containing 16)
- ABCC2 (ATP binding cassette subfamily C member 2)
- NUCB2 (nucleobindin 2)
- NQO1 (NAD(P)H quinone dehydrogenase 1)
- ALDH3A1 (aldehyde dehydrogenase 3 family member A1)
- COMP (cartilage oligomeric matrix protein)
- GSR (glutathione-disulfide reductase)
- MLLT11 (MLLT11 transcription factor 7 cofactor)
- INSIG1 (insulin induced gene 1)
- LRP10 (LDL receptor related protein 10)
- STK10 (serine/threonine kinase 10)
- OSGIN1 (oxidative stress induced growth inhibitor 1)
- RAP1GAP (RAP1 GTPase activating protein)
- HADH (hydroxyacyl-CoA dehydrogenase)
- CYP4F11 (cytochrome P450 family 4 subfamily F member 11)
- FIS1 (fission, mitochondrial 1)
- CES1 (carboxylesterase 1)
- CBR3 (carbonyl reductase 3)
- HTATIP2 (HIV-1 Tat interactive protein 2)
- MINDY1 (MINDY lysine 48 deubiquitinase 1)

Decreased expression (14):
- TUBB6 (tubulin beta 6 class V)
- TIMM9 (translocase of inner mitochondrial membrane 9)
- CD320 (CD320 molecule)
- HEATR1 (HEAT repeat containing 1)
- TXNDC9 (thioredoxin domain containing 9)
- CHIC2 (cysteine rich hydrophobic domain 2)
- KRT14 (keratin 14)
- TLCD3A (TLC domain containing 3A)
- PES1 (pescadillo ribosomal biogenesis factor 1)
- ATG3 (autophagy related 3)
- URB2 (URB2 ribosome biogenesis homolog)
- NLE1 (notchless homolog 1)
- POLR1G (RNA polymerase I subunit G)
- NAT10 (N-acetyltransferase 10)

Gene list: CRCGN017_MCF10A.WT.HP_24H:J05
4-nitro-o-phenylenediamine 33.27 um perturbation at 24 h in MCF10A.WT.HP (Carcinogenome)
